Gene list: BRD-A79768653_sirolimus_HME1_3_h_1.11_um
Species: Homo sapiens
Database: Harmonizome dataset LINCS L1000 CMAP Signatures of Differentially Expressed Genes for Small Molecules
Set type: small molecule perturbation
Association: gene-small molecule associations by differential expression of gene following small molecule perturbation
Measurement: gene expression by L1000 assay

Increased expression (26):
1060P11.3 APLP2 CADM1 CCDC90B CDK19 CDKN1B COL11A1 COL1A2 CX3CL1 GSDME H2AC6 H4C3 HSPA6 IFIT1 IKBKB KCNJ16 KCNJ2 PLIN2 POSTN SMAD3 SPARC SPP1 ST6GALNAC2 TGIF1 TMEM135
TUBA1A

Decreased expression (28):
- C1orf116 (chromosome 1 open reading frame 116)
- DDIT4 (DNA damage inducible transcript 4)
- PCSK1 (proprotein convertase subtilisin/kexin type 1)
- MEIS1 (Meis homeobox 1)
- PODXL (podocalyxin like)
- SPINK2 (serine peptidase inhibitor Kazal type 2)
- CRISP3 (cysteine rich secretory protein 3)
- SERPINB3 (serpin family B member 3)
- GUCY1A1 (guanylate cyclase 1 soluble subunit alpha 1)
- NFATC3 (nuclear factor of activated T cells 3)
- KLF4 (KLF transcription factor 4)
- SPRR3 (small proline rich protein 3)
- CTSZ (cathepsin Z)
- S100A9 (S100 calcium binding protein A9)
- DHRS2 (dehydrogenase/reductase 2)
- KLK11 (kallikrein related peptidase 11)
- KRT13 (keratin 13)
- PPP1R3C (protein phosphatase 1 regulatory subunit 3C)
- RRS1 (regulator of ribosome synthesis 1)
- MSLN (mesothelin)
- TFF3 (trefoil factor 3)
- HOXA10 (homeobox A10)
- RHCG (Rh family C glycoprotein)
- SLC6A14 (solute carrier family 6 member 14)
- MAP7 (microtubule associated protein 7)
- IGKC (immunoglobulin kappa constant)
- H2BC8 (H2B clustered histone 8)
- C1R (complement C1r)
